Set: Gemfibrozil_NCI-H2122
Species: Homo sapiens
Database: Harmonizome dataset Tahoe Therapeutics Tahoe 100M Perturbation Atlas
Description: Gemfibrozil perturbation in NCI-H2122 cell line (Tahoe Therapeutics)
Set type: drug perturbation
Association: gene-drug perturbation associations by differential expression of gene following drug perturbation
Measurement: gene expression by RNA-seq

Increased expression (100):
- DSCAM (DS cell adhesion molecule)
- MT2A (metallothionein 2A)
- HSP90B1 (heat shock protein 90 beta family member 1)
- AKAP12 (A-kinase anchoring protein 12)
- GBE1 (1,4-alpha-glucan branching enzyme 1)
- HSP90AB1 (heat shock protein 90 alpha family class B member 1)
- PLOD2 (procollagen-lysine,2-oxoglutarate 5-dioxygenase 2)
- FNDC3B (fibronectin type III domain containing 3B)
- HSPA5 (heat shock protein family A (Hsp70) member 5)
- TRIO (trio Rho guanine nucleotide exchange factor)
- PTPRM (protein tyrosine phosphatase receptor type M)
- GOLGA4 (golgin A4)
- UBC (ubiquitin C)
- KRT17 (keratin 17)
- SPTBN1 (spectrin beta, non-erythrocytic 1)
- TPT1 (tumor protein, translationally-controlled 1)
- EGFR (epidermal growth factor receptor)
- NDRG1 (N-myc downstream regulated 1)
- FMNL2 (formin like 2)
- EXT1 (exostosin glycosyltransferase 1)
- SEPTIN9 (septin 9)
- SMAD3 (SMAD family member 3)
- MACF1 (microtubule actin crosslinking factor 1)
- IMMP2L (inner mitochondrial membrane peptidase subunit 2)
- TJP1 (tight junction protein 1)
- HELZ (helicase with zinc finger)
- GLS2 (glutaminase 2)
- ROBO2 (roundabout guidance receptor 2)
- ASCC3 (activating signal cointegrator 1 complex subunit 3)
- MGAT5 (alpha-1,6-mannosylglycoprotein 6-beta-N-acetylglucosaminyltransferase)
- EZR (ezrin)
- IGF2BP2 (insulin like growth factor 2 mRNA binding protein 2)
- HNRNPA2B1 (heterogeneous nuclear ribonucleoprotein A2/B1)
- SQSTM1 (sequestosome 1)
- ARHGAP26 (Rho GTPase activating protein 26)
- ERC2 (ELKS/RAB6-interacting/CAST family member 2)
- INTS6 (integrator complex subunit 6)
- BRD2 (bromodomain containing 2)
- NLGN1 (neuroligin 1)
- TSC22D2 (TSC22 domain family member 2)
- RPS3 (ribosomal protein S3)
- BAIAP2L1 (BAR/IMD domain containing adaptor protein 2 like 1)
- ZFAND3 (zinc finger AN1-type containing 3)
- RUNX1 (RUNX family transcription factor 1)
- ASPH (aspartate beta-hydroxylase)
- LAMA4 (laminin subunit alpha 4)
- USP53 (ubiquitin specific peptidase 53)
- FLNB (filamin B)
- HNRNPC (heterogeneous nuclear ribonucleoprotein C)
- ZC3HAV1 (zinc finger CCCH-type containing, antiviral 1)
- CALU (calumenin)
- DOCK4 (dedicator of cytokinesis 4)
- ARID4B (AT-rich interaction domain 4B)
- SBF2 (SET binding factor 2)
- ZSWIM6 (zinc finger SWIM-type containing 6)
- DSPP (dentin sialophosphoprotein)
- KYNU (kynureninase)
- ERRFI1 (ERBB receptor feedback inhibitor 1)
- SIPA1L3 (signal induced proliferation associated 1 like 3)
- HSPD1 (heat shock protein family D (Hsp60) member 1)
- NF1 (neurofibromin 1)
- RAB7A (RAB7A, member RAS oncogene family)
- DNAJC5 (DnaJ heat shock protein family (Hsp40) member C5)
- RERE (arginine-glutamic acid dipeptide repeats)
- ASAP1 (ArfGAP with SH3 domain, ankyrin repeat and PH domain 1)
- GMDS (GDP-mannose 4,6-dehydratase)
- APLP2 (amyloid beta precursor like protein 2)
- NAV2 (neuron navigator 2)
- PABPC1 (poly(A) binding protein cytoplasmic 1)
- CDK6 (cyclin dependent kinase 6)
- AKAP9 (A-kinase anchoring protein 9)
- CRIM1 (cysteine rich transmembrane BMP regulator 1)
- PRKCA (protein kinase C alpha)
- PPP1R15A (protein phosphatase 1 regulatory subunit 15A)
- RPS19 (ribosomal protein S19)
- UBE2H (ubiquitin conjugating enzyme E2 H)
- EEF1A1 (eukaryotic translation elongation factor 1 alpha 1)
- OXR1 (oxidation resistance 1)
- HIVEP3 (HIVEP zinc finger 3)
- TBC1D5 (TBC1 domain family member 5)
- FTL (ferritin light chain)
- FHIT (fragile histidine triad diadenosine triphosphatase)
- ATXN1 (ataxin 1)
- MYOF (myoferlin)
- AHNAK (AHNAK nucleoprotein)
- VPS13B (vacuolar protein sorting 13 homolog B)
- WNK1 (WNK lysine deficient protein kinase 1)
- RPS17 (ribosomal protein S17)
- CEMIP2 (cell migration inducing hyaluronidase 2)
- MAGI2 (membrane associated guanylate kinase, WW and PDZ domain containing 2)
- TAS2R14 (taste 2 receptor member 14)
- SND1 (staphylococcal nuclease and tudor domain containing 1)
- PTEN (phosphatase and tensin homolog)
- FNDC3A (fibronectin type III domain containing 3A)
- RPL23 (ribosomal protein L23)
- ANO6 (anoctamin 6)
- PM20D1 (peptidase M20 domain containing 1)
- RPL12 (ribosomal protein L12)
- HNRNPM (heterogeneous nuclear ribonucleoprotein M)
- TTC17 (tetratricopeptide repeat domain 17)

Decreased expression (100):
- ATOSA (atos homolog A)
- ITGA2 (integrin subunit alpha 2)
- PDE4D (phosphodiesterase 4D)
- CEACAM6 (CEA cell adhesion molecule 6)
- PLAUR (plasminogen activator, urokinase receptor)
- GLIS3 (GLIS family zinc finger 3)
- CEACAM5 (CEA cell adhesion molecule 5)
- ANTXR2 (ANTXR cell adhesion molecule 2)
- PHLDB2 (pleckstrin homology like domain family B member 2)
- INHBA (inhibin subunit beta A)
- KATNBL1 (katanin regulatory subunit B1 like 1)
- GRAMD2B (GRAM domain containing 2B)
- F3 (coagulation factor III, tissue factor)
- PHLDA1 (pleckstrin homology like domain family A member 1)
- TXNIP (thioredoxin interacting protein)
- UGCG (UDP-glucose ceramide glucosyltransferase)
- ANXA2 (annexin A2)
- SLMAP (sarcolemma associated protein)
- RBM47 (RNA binding motif protein 47)
- KCNQ5 (potassium voltage-gated channel subfamily Q member 5)
- ATP2C2 (ATPase secretory pathway Ca2+ transporting 2)
- TMSB10 (thymosin beta 10)
- S100A9 (S100 calcium binding protein A9)
- OSMR (oncostatin M receptor)
- YWHAZ (tyrosine 3-monooxygenase/tryptophan 5-monooxygenase activation protein zeta)
- S100A8 (S100 calcium binding protein A8)
- IGFBP3 (insulin like growth factor binding protein 3)
- RIOK3 (RIO kinase 3)
- PITPNC1 (phosphatidylinositol transfer protein cytoplasmic 1)
- CEMIP (cell migration inducing hyaluronidase 1)
- VCAN (versican)
- ZFAND6 (zinc finger AN1-type containing 6)
- RAB31 (RAB31, member RAS oncogene family)
- ERO1A (endoplasmic reticulum oxidoreductase 1 alpha)
- SLC7A2 (solute carrier family 7 member 2)
- PRSS23 (serine protease 23)
- ADNP (activity dependent neuroprotector homeobox)
- TMEM132D (transmembrane protein 132D)
- ABHD17C (abhydrolase domain containing 17C, depalmitoylase)
- ZMYND8 (zinc finger MYND-type containing 8)
- TBL1X (transducin beta like 1 X-linked)
- IFIT3 (interferon induced protein with tetratricopeptide repeats 3)
- KAZN (kazrin, periplakin interacting protein)
- SCD (stearoyl-CoA desaturase)
- CD55 (CD55 molecule (Cromer blood group))
- ASH1L (ASH1 like histone lysine methyltransferase)
- TMEM87A (transmembrane protein 87A)
- FOXO1 (forkhead box O1)
- TMCC3 (transmembrane and coiled-coil domain family 3)
- GRB10 (growth factor receptor bound protein 10)
- CP (ceruloplasmin)
- CSNK1E (casein kinase 1 epsilon)
- BTG1 (BTG anti-proliferation factor 1)
- FOXP1 (forkhead box P1)
- SMG7 (SMG7 nonsense mediated mRNA decay factor)
- SMURF1 (SMAD specific E3 ubiquitin protein ligase 1)
- LRP10 (LDL receptor related protein 10)
- SLC6A14 (solute carrier family 6 member 14)
- LGALS3 (galectin 3)
- KDM4B (lysine demethylase 4B)
- MYO5C (myosin VC)
- ISG15 (ISG15 ubiquitin like modifier)
- BASP1 (brain abundant membrane attached signal protein 1)
- THRB (thyroid hormone receptor beta)
- RAD51B (RAD51 paralog B)
- PNRC1 (proline rich nuclear receptor coactivator 1)
- CDKL5 (cyclin dependent kinase like 5)
- CADM2 (cell adhesion molecule 2)
- NPC1 (NPC intracellular cholesterol transporter 1)
- RC3H1 (ring finger and CCCH-type domains 1)
- RPS25 (ribosomal protein S25)
- USP15 (ubiquitin specific peptidase 15)
- F11R (F11 receptor)
- AGO2 (argonaute RISC catalytic component 2)
- NALF1 (NALCN channel auxiliary factor 1)
- LLGL2 (LLGL scribble cell polarity complex component 2)
- MUC16 (mucin 16, cell surface associated)
- COL1A2 (collagen type I alpha 2 chain)
- NT5C2 (5'-nucleotidase, cytosolic II)
- PDXK (pyridoxal kinase)
- ADAM28 (ADAM metallopeptidase domain 28)
- SERINC3 (serine incorporator 3)
- CLDN7 (claudin 7)
- GAK (cyclin G associated kinase)
- CPEB4 (cytoplasmic polyadenylation element binding protein 4)
- WDR37 (WD repeat domain 37)
- ATP1B1 (ATPase Na+/K+ transporting subunit beta 1)
- SRPK1 (SRSF protein kinase 1)
- RAPGEF1 (Rap guanine nucleotide exchange factor 1)
- MTAP (methylthioadenosine phosphorylase)
- ZNF217 (zinc finger protein 217)
- CSGALNACT1 (chondroitin sulfate N-acetylgalactosaminyltransferase 1)
- PATJ (PATJ crumbs cell polarity complex component)
- CDK13 (cyclin dependent kinase 13)
- KIF13B (kinesin family member 13B)
- SVIL (supervillin)
- LDLR (low density lipoprotein receptor)
- FCHSD2 (FCH and double SH3 domains 2)
- TNRC18 (trinucleotide repeat containing 18)
- FN1 (fibronectin 1)
